# Ixazomib_NCI-H2347

Organism: Homo sapiens
Source: Harmonizome dataset Tahoe Therapeutics Tahoe 100M Perturbation Atlas
Set type: drug perturbation
Association: gene-drug perturbation associations by differential expression of gene following drug perturbation
Measurement: gene expression by RNA-seq

Ixazomib perturbation in NCI-H2347 cell line (Tahoe Therapeutics)

Increased expression (100):
- HSP90AA1 (heat shock protein 90 alpha family class A member 1)
- ITGA2 (integrin subunit alpha 2)
- POTEF (POTE ankyrin domain family member F)
- EXT1 (exostosin glycosyltransferase 1)
- MT2A (metallothionein 2A)
- GBE1 (1,4-alpha-glucan branching enzyme 1)
- IFI27 (interferon alpha inducible protein 27)
- PLEC (plectin)
- IFITM1 (interferon induced transmembrane protein 1)
- ISG15 (ISG15 ubiquitin like modifier)
- ELL2 (elongation factor for RNA polymerase II 2)
- TRIO (trio Rho guanine nucleotide exchange factor)
- LAMC2 (laminin subunit gamma 2)
- MX1 (MX dynamin like GTPase 1)
- IFI6 (interferon alpha inducible protein 6)
- ABL2 (ABL proto-oncogene 2, non-receptor tyrosine kinase)
- DTNA (dystrobrevin alpha)
- TPM3 (tropomyosin 3)
- HSP90AB1 (heat shock protein 90 alpha family class B member 1)
- TMSB10 (thymosin beta 10)
- ZSWIM6 (zinc finger SWIM-type containing 6)
- EEF2 (eukaryotic translation elongation factor 2)
- HMGA1 (high mobility group AT-hook 1)
- MSN (moesin)
- PARP14 (poly(ADP-ribose) polymerase family member 14)
- BRD2 (bromodomain containing 2)
- STAT1 (signal transducer and activator of transcription 1)
- EIF2AK2 (eukaryotic translation initiation factor 2 alpha kinase 2)
- YWHAZ (tyrosine 3-monooxygenase/tryptophan 5-monooxygenase activation protein zeta)
- ABTB2 (ankyrin repeat and BTB domain containing 2)
- IFITM3 (interferon induced transmembrane protein 3)
- DDX60 (DExD/H-box helicase 60)
- ARIH1 (ariadne RBR E3 ubiquitin protein ligase 1)
- PLSCR1 (phospholipid scramblase 1)
- CDCP1 (CUB domain containing protein 1)
- CD44 (CD44 molecule (IN blood group))
- MYH9 (myosin heavy chain 9)
- MAP1B (microtubule associated protein 1B)
- ADAR (adenosine deaminase RNA specific)
- MYO1E (myosin IE)
- SMURF1 (SMAD specific E3 ubiquitin protein ligase 1)
- NAV2 (neuron navigator 2)
- HSPA8 (heat shock protein family A (Hsp70) member 8)
- ATP2B4 (ATPase plasma membrane Ca2+ transporting 4)
- PPP1R15A (protein phosphatase 1 regulatory subunit 15A)
- FHIP1A (FHF complex subunit HOOK interacting protein 1A)
- GLS2 (glutaminase 2)
- KDM2A (lysine demethylase 2A)
- MCL1 (MCL1 apoptosis regulator, BCL2 family member)
- DIAPH1 (diaphanous related formin 1)
- EEF1A1 (eukaryotic translation elongation factor 1 alpha 1)
- RAPGEF2 (Rap guanine nucleotide exchange factor 2)
- IFI44L (interferon induced protein 44 like)
- MICAL3 (microtubule associated monooxygenase, calponin and LIM domain containing 3)
- BLZF1 (basic leucine zipper nuclear factor 1)
- IGF2BP2 (insulin like growth factor 2 mRNA binding protein 2)
- PPARD (peroxisome proliferator activated receptor delta)
- HLA-B (major histocompatibility complex, class I, B)
- MYO10 (myosin X)
- RBM25 (RNA binding motif protein 25)
- SMAD3 (SMAD family member 3)
- STAT3 (signal transducer and activator of transcription 3)
- AKAP13 (A-kinase anchoring protein 13)
- ARRDC3 (arrestin domain containing 3)
- TJP1 (tight junction protein 1)
- ADAM9 (ADAM metallopeptidase domain 9)
- LPP (LIM domain containing preferred translocation partner in lipoma)
- DDX60L (DExD/H-box 60 like)
- TXNIP (thioredoxin interacting protein)
- ZC3HAV1 (zinc finger CCCH-type containing, antiviral 1)
- ERBIN (erbb2 interacting protein)
- OAS3 (2'-5'-oligoadenylate synthetase 3)
- HDAC9 (histone deacetylase 9)
- DDIT4 (DNA damage inducible transcript 4)
- SERPINB1 (serpin family B member 1)
- TXNRD1 (thioredoxin reductase 1)
- MAP3K9 (mitogen-activated protein kinase kinase kinase 9)
- OSMR (oncostatin M receptor)
- MAP2K1 (mitogen-activated protein kinase kinase 1)
- HIVEP2 (HIVEP zinc finger 2)
- VGLL3 (vestigial like family member 3)
- SP100 (SP100 nuclear body protein)
- IFIT3 (interferon induced protein with tetratricopeptide repeats 3)
- PRRC2C (proline rich coiled-coil 2C)
- RCOR1 (REST corepressor 1)
- RAB7A (RAB7A, member RAS oncogene family)
- RICTOR (RPTOR independent companion of MTOR complex 2)
- AGAP1 (ArfGAP with GTPase domain, ankyrin repeat and PH domain 1)
- ACTG1 (actin gamma 1)
- FBXO32 (F-box protein 32)
- PARP9 (poly(ADP-ribose) polymerase family member 9)
- RPL3 (ribosomal protein L3)
- GRB10 (growth factor receptor bound protein 10)
- RIGI (RNA sensor RIG-I)
- VMP1 (vacuole membrane protein 1)
- FLNA (filamin A)
- KHDRBS3 (KH RNA binding domain containing, signal transduction associated 3)
- RASA2 (RAS p21 protein activator 2)
- MED13 (mediator complex subunit 13)
- RPSA (ribosomal protein SA)

Decreased expression (100):
PTMA, FN1, LMO7, PGK1, TM4SF1, SLC5A3, HSPA5, IGFBP3, TPT1, FTL, CSTB, NAMPT, ERO1A, FAM162A, MRPS6, TOP2A, TOP1, WSB1, LIMCH1, TTC3, RPS3, RBPJ, RPL35A, ATP1B1, HIF1A,
TMEM263, ENO1, ASPH, CD2AP, CALM2, RPS27A, FAM13A, GNAS, TMEM123, EPCAM, LDHA, GARS1, COL8A1, RAD21, NPEPPS, DSPP, PTP4A2, S100A6, NUCKS1, KDM3A, SLC25A36, KDM5B, CCND1, MARCHF6, CANX,
RPS13, H1-0, ARL6IP1, F3, UQCRB, ENO2, MAL2, ERRFI1, PJA2, MYO6, MUC20, P4HA1, LMAN1, PHF3, TSC22D2, AHNAK, HNRNPU, RBM39, CCDC47, RHOBTB3, FXR1, MORF4L1, ZFP36L1, BNIP3L, GLCCI1,
RYBP, RPS8, TFG, RRBP1, MEF2A, HOPX, RPL37A, SMG7, SVIL, NAP1L1, CD63, RAI14, ZNF217, RPS6, RHEB, PRRC1, ASAH1, LDHB, SCD, QKI, VIM, CREB3L2, STEAP4, BPTF, RPL9
